# Terfenadine_NCI-H661

Organism: Homo sapiens
Source: Harmonizome dataset Tahoe Therapeutics Tahoe 100M Perturbation Atlas
Set type: drug perturbation
Association: gene-drug perturbation associations by differential expression of gene following drug perturbation
Measurement: gene expression by RNA-seq

Terfenadine perturbation in NCI-H661 cell line (Tahoe Therapeutics)

Increased expression (100):
- PABPC1 (poly(A) binding protein cytoplasmic 1)
- ANK2 (ankyrin 2)
- DST (dystonin)
- RALGAPA1 (Ral GTPase activating protein catalytic subunit alpha 1)
- COL11A1 (collagen type XI alpha 1 chain)
- UACA (uveal autoantigen with coiled-coil domains and ankyrin repeats)
- RPS12 (ribosomal protein S12)
- FNDC3B (fibronectin type III domain containing 3B)
- SRP54 (signal recognition particle 54)
- EEF2 (eukaryotic translation elongation factor 2)
- ITGAV (integrin subunit alpha V)
- KMT2E (lysine methyltransferase 2E (inactive))
- PRTG (protogenin)
- TSC22D2 (TSC22 domain family member 2)
- TOP2A (DNA topoisomerase II alpha)
- LAMC1 (laminin subunit gamma 1)
- PFN1 (profilin 1)
- RPS2 (ribosomal protein S2)
- PEG10 (paternally expressed 10)
- RPS3 (ribosomal protein S3)
- PHIP (PHIP subunit of CUL4-Ring ligase complex)
- NCKAP1 (NCK associated protein 1)
- HDAC9 (histone deacetylase 9)
- RPS8 (ribosomal protein S8)
- IGF2BP2 (insulin like growth factor 2 mRNA binding protein 2)
- TRPS1 (transcriptional repressor GATA binding 1)
- FOXP2 (forkhead box P2)
- RPS6 (ribosomal protein S6)
- HSP90AB1 (heat shock protein 90 alpha family class B member 1)
- P4HB (prolyl 4-hydroxylase subunit beta)
- APLP2 (amyloid beta precursor like protein 2)
- ERBB4 (erb-b2 receptor tyrosine kinase 4)
- CALR (calreticulin)
- SET (SET nuclear proto-oncogene)
- RTN4 (reticulon 4)
- CENPF (centromere protein F)
- SEMA3A (semaphorin 3A)
- ADGRV1 (adhesion G protein-coupled receptor V1)
- ENAH (ENAH actin regulator)
- RREB1 (ras responsive element binding protein 1)
- SMYD3 (SET and MYND domain containing 3)
- BMPR2 (bone morphogenetic protein receptor type 2)
- PRRC2C (proline rich coiled-coil 2C)
- TJP1 (tight junction protein 1)
- PCBP2 (poly(rC) binding protein 2)
- MKLN1 (muskelin 1)
- KIF5B (kinesin family member 5B)
- NIPBL (NIPBL cohesin loading factor)
- PDE4D (phosphodiesterase 4D)
- RAPGEF2 (Rap guanine nucleotide exchange factor 2)
- GARS1 (glycyl-tRNA synthetase 1)
- EIF4G2 (eukaryotic translation initiation factor 4 gamma 2)
- POLR2B (RNA polymerase II subunit B)
- NCAM2 (neural cell adhesion molecule 2)
- SNX6 (sorting nexin 6)
- MACF1 (microtubule actin crosslinking factor 1)
- DDIT4 (DNA damage inducible transcript 4)
- TNRC6B (trinucleotide repeat containing adaptor 6B)
- HYCC1 (hyccin PI4KA lipid kinase complex subunit 1)
- ZFPM2 (zinc finger protein, FOG family member 2)
- SF3B1 (splicing factor 3b subunit 1)
- MBD5 (methyl-CpG binding domain protein 5)
- JMJD1C (jumonji domain containing 1C)
- PPP4R1 (protein phosphatase 4 regulatory subunit 1)
- NFAT5 (nuclear factor of activated T cells 5)
- NFIA (nuclear factor I A)
- SBF2 (SET binding factor 2)
- GPBP1 (GC-rich promoter binding protein 1)
- ACAP2 (ArfGAP with coiled-coil, ankyrin repeat and PH domains 2)
- NUCKS1 (nuclear casein kinase and cyclin dependent kinase substrate 1)
- NHSL1 (NHS like 1)
- THOC2 (THO complex subunit 2)
- SIPA1L3 (signal induced proliferation associated 1 like 3)
- CFL2 (cofilin 2)
- RASAL2 (RAS protein activator like 2)
- RPL36 (ribosomal protein L36)
- WNK1 (WNK lysine deficient protein kinase 1)
- EVI5 (ecotropic viral integration site 5)
- FIGN (fidgetin, microtubule severing factor)
- PUM1 (pumilio RNA binding family member 1)
- PBX3 (PBX homeobox 3)
- KMT2C (lysine methyltransferase 2C)
- SRSF11 (serine and arginine rich splicing factor 11)
- LSM14A (LSM14A mRNA processing body assembly factor)
- NAMPT (nicotinamide phosphoribosyltransferase)
- MYO10 (myosin X)
- STK38 (serine/threonine kinase 38)
- LHFPL6 (LHFPL tetraspan subfamily member 6)
- HECTD1 (HECT domain E3 ubiquitin protein ligase 1)
- RBM20 (RNA binding motif protein 20)
- RERE (arginine-glutamic acid dipeptide repeats)
- DDAH1 (dimethylarginine dimethylaminohydrolase 1)
- RBM25 (RNA binding motif protein 25)
- SLIT2 (slit guidance ligand 2)
- ARHGEF12 (Rho guanine nucleotide exchange factor 12)
- RAD23B (RAD23 nucleotide excision repair protein B)
- PARD3B (par-3 family cell polarity regulator beta)
- SOS1 (SOS Ras/Rac guanine nucleotide exchange factor 1)
- NPM1 (nucleophosmin 1)
- HMGA2 (high mobility group AT-hook 2)

Decreased expression (100):
COL3A1, PTMA, HSPA5, PCLO, COL1A2, TMSB10, CDH6, CDH10, H1-0, CTNNA2, PCDH9, TPT1, SFRP4, HCN1, SPAG9, SLC5A3, MYL12B, RPS16, ISG15, GPC3, MED12L, PLEKHG1, ZC3HAV1, EMP1, ACTG1,
VIM, MDK, TTC28, RSL1D1, CAVIN1, RIGI, VCL, FNDC3A, APOE, HNRNPK, HMCN1, CALM2, GALNTL6, NFE2L2, RPL34, ANKRD12, IMMP2L, CDK12, RPS13, RAD21, ZNF217, IVNS1ABP, IRF2BP2, PRAG1, FAM171B,
WNT2B, ARHGAP24, SQSTM1, RFPL4B, TXNRD1, AKAP12, NF1, IGF1R, IFIH1, HLA-C, GNB1, BACH2, ROBO1, OASL, PCDH17, BRCC3, PRPF40A, UBC, RSF1, BEX3, TBCA, ARHGEF4, ROCK2, CCDC102B, MYADM,
AHNAK, RPS24, CSMD3, S100A10, XRCC6, SAMD11, ANKLE2, MYSM1, MYL12A, RPL31, WSB1, FUS, HMGB1, RPL19, STMN1, HSP90B1, CNRIP1, DNAJA1, CDIN1, CTPS1, TMTC2, CCDC138, KANK2, EPHA3, CCT8
